Set: CPC006 THP1 6H-bibr1532-80.0
Species: Homo sapiens
Database: Enrichr library LINCS L1000 Chem Pert
Set type: genes differentially expressed after treatment with a drug or compound
Resource: https://clue.io/

Up-regulated or higher (91):
- CYP51A1 (cytochrome P450 family 51 subfamily A member 1)
- TCF12 (transcription factor 12)
- UBQLN2 (ubiquilin 2)
- C2CD5 (C2 calcium dependent domain containing 5)
- AKTIP (AKT interacting protein)
- ITGA4 (integrin subunit alpha 4)
- ADAM17 (ADAM metallopeptidase domain 17)
- ADAM22 (ADAM metallopeptidase domain 22)
- GINS3 (GINS complex subunit 3)
- ADH5 (alcohol dehydrogenase 5 (class III), chi polypeptide)
- PIGF (phosphatidylinositol glycan anchor biosynthesis class F)
- CYP4A11 (cytochrome P450 family 4 subfamily A member 11)
- CHN1 (chimerin 1)
- BCKDHB (branched chain keto acid dehydrogenase E1 subunit beta)
- APLNR (apelin receptor)
- APEH (acylaminoacyl-peptide hydrolase)
- DICER1 (dicer 1, ribonuclease III)
- NVL (nuclear VCP like)
- CDK10 (cyclin dependent kinase 10)
- APOOL (apolipoprotein O like)
- AFF1 (ALF transcription elongation factor 1)
- AGPAT1 (1-acylglycerol-3-phosphate O-acyltransferase 1)
- SRCAP (Snf2 related CREBBP activator protein)
- KCTD12 (potassium channel tetramerization domain containing 12)
- IGFBP1 (insulin like growth factor binding protein 1)
- ID2 (inhibitor of DNA binding 2)
- ASRGL1 (asparaginase and isoaspartyl peptidase 1)
- CNOT6 (CCR4-NOT transcription complex subunit 6)
- H2BC8 (H2B clustered histone 8)
- GATA2 (GATA binding protein 2)
- NPHS2 (NPHS2 stomatin family member, podocin)
- CPSF7 (cleavage and polyadenylation specific factor 7)
- ADCY2 (adenylate cyclase 2)
- HFE (homeostatic iron regulator)
- BACE1 (beta-secretase 1)
- ABHD2 (abhydrolase domain containing 2, acylglycerol lipase)
- NEU2 (neuraminidase 2)
- ADAM20 (ADAM metallopeptidase domain 20)
- MARS1 (methionyl-tRNA synthetase 1)
- BTF3P11 (basic transcription factor 3 pseudogene 11)
- CYP2W1 (cytochrome P450 family 2 subfamily W member 1)
- HRH3 (histamine receptor H3)
- ADCYAP1 (adenylate cyclase activating polypeptide 1)
- ADM (adrenomedullin)
- MTMR7 (myotubularin related protein 7)
- DDX31 (DEAD-box helicase 31)
- ZWINT (ZW10 interacting kinetochore protein)
- KIAA0753 (KIAA0753)
- HUS1 (HUS1 checkpoint clamp component)
- CH25H (cholesterol 25-hydroxylase)
- CDH6 (cadherin 6)
- EAF2 (ELL associated factor 2)
- CMAS (cytidine monophosphate N-acetylneuraminic acid synthetase)
- ZWILCH (zwilch kinetochore protein)
- DPT (dermatopontin)
- DPM2 (dolichyl-phosphate mannosyltransferase subunit 2, regulatory)
- AKAP13 (A-kinase anchoring protein 13)
- ALDH1A3 (aldehyde dehydrogenase 1 family member A3)
- ARID4B (AT-rich interaction domain 4B)
- COIL (coilin)
- ATP5MJ (ATP synthase membrane subunit j)
- DSN1 (DSN1 component of MIS12 kinetochore complex)
- ERG (ETS transcription factor ERG)
- CD33 (CD33 molecule)
- DMWD (DM1 locus, WD repeat containing)
- PROM1 (prominin 1)
- KNL1 (kinetochore scaffold 1)
- OGFRL1 (opioid growth factor receptor like 1)
- CDH3 (cadherin 3)
- GFI1 (growth factor independent 1 transcriptional repressor)
- DOCK9 (dedicator of cytokinesis 9)
- IL27RA (interleukin 27 receptor subunit alpha)
- ADGRE5 (adhesion G protein-coupled receptor E5)
- LSM14A (LSM14A mRNA processing body assembly factor)
- FDPS (farnesyl diphosphate synthase)
- PPP2R3C (protein phosphatase 2 regulatory subunit B''gamma)
- PLPBP (pyridoxal phosphate binding protein)
- NOP14-AS1 (NOP14 antisense RNA 1)
- LILRA5 (leukocyte immunoglobulin like receptor A5)
- CBLL1 (Cbl proto-oncogene like 1)
- EDA (ectodysplasin A)
- CDC14A (cell division cycle 14A)
- CBFA2T2 (CBFA2/RUNX1 partner transcriptional co-repressor 2)
- IHH (Indian hedgehog signaling molecule)
- HUNK (hormonally up-regulated Neu-associated kinase)
- NPR2 (natriuretic peptide receptor 2)
- COMMD4 (COMM domain containing 4)
- ADCY9 (adenylate cyclase 9)
- ATXN10 (ataxin 10)
- CRIPT (CXXC repeat containing interactor of PDZ3 domain)
- MAGI1 (membrane associated guanylate kinase, WW and PDZ domain containing 1)

Down-regulated or lower (49):
CYLD, HCG4B, CRHR1, ZNF451, ZSCAN12, DAXX, ANGPTL2, CA12, CREG1, ERGIC3, MYCBP, CACNG5, GJA5, PAIP1, BNC2, AIMP1, AMPD2, PRUNE1, ADRB3, TGM1, ANKRD10, PLEKHH3, CSH1, DDX18, AHCYL1,
EGFR, FNBP1, WASHC5, DNTTIP2, CCKBR, EPB41L2, MBNL1, AAK1, TRIM23, EIF4B, ACO2, AGK, FDFT1, AIPL1, KLHL21, LPGAT1, ARF4, EDNRB, GAR1, SMARCC1, HLA-B, CAPN9, CELA2B, STK38
